Organism: Homo sapiens
Source: CM4AI KOLF21J CRISPRi Gene Perturbation Atlas, Harmonizome

Up-regulated genes (223):
ABCA8, ABCC11, ABHD14A, ADGRE1, ADGRG1, AIRE, AKR1B15, AKR1C8, AMDHD1, AMN, ANXA1, ARGFX, ARHGAP36, ARMCX5-GPRASP2, ARSA, ASB12, BARX1, BRIP1, BTNL8, C11orf16, C13orf46, C15orf62, C1QL2, C4orf50, CATSPERT,
CCDC116, CCDC7, CD14, CD274, CD93, CDK20, CELF6, CFAP107, CFAP45, CFAP54, CFAP97D2, CFP, CIMAP1D, CIMIP7, CKAP5, CLDN16, CLEC18B, CLEC20A, CLIC3, CNOT12, COL20A1, COX7A1, COX8C, CRIP3, CRYBA1,
CTAGE4, CYP26A1, DACT2, DENND1A, DEPP1, DES, DEUP1, DGKH, DHX36, DIAPH1, DIO1, DLL4, DMBX1, DRC9, DYTN, EDDM3A, EIF3L, EPB41L2, ERO1A, ESYT3, EVI2B, FAM111B, FAM120C, FAM216B, FAM221B,
FAM228A, FAM81B, FAM9C, FBXO33, FCER1G, FGB, FGD2, FGF10, FGL2, GALNT15, GINS1, GPAT2, GPR61, GPR85, GPT, GRIK1, GSC, GSTA2, H4C14, HES7, HIVEP3, HLA-DQB2, HMGN4, ICOS, IFITM10,
IL18R1, IRX1, KCNF1, KCNK3, KLK5, LANCL3, LCP2, LCT, LGALS14, LILRB5, LMOD2, LOC124900192, LOC124906010, LRRC26, LRRC56, LVRN, LY96, LYZL1, MAJIN, MAP3K3, MAS1, MCC, MEI1, MISP, MRPS35,
MS4A14, MS4A3, MT1M, MT4, MYH13, MYO7B, NANOS2, NCF1, NDUFC1, NFE2, NMUR2, NOX1, NPIPB6, NYAP2, OR14A2, OR52A5, PAM, PAPPA, PCDHGA12, PEBP4, PINX1, PIWIL1, PLA1A, PMP2, POLR3C,
PPM1G, PRDM16, PRDM7, PREP, PRH2, PRRT1B, PRSS38, PSMA8, PSMD11, PTGDR2, PTGIR, PXDC1, PXT1, RAB4B, RAB7B, RBP4, RFPL2, RUNX1T1, SAP130, SCD5, SCNN1G, SCX, SHCBP1L, SHOX2, SIGLEC9,
SLC10A1, SLC17A3, SLC17A8, SLC22A13, SLC44A2, SLC46A3, SLC7A6, SMIM17, SNX18, SOFU1, SPATA31G1, SPDYE2B, SPEM1, SPHK1, SPHKAP, SPINK4, SRGAP1, SSTR5, STARD6, SYT15, TAS2R1, TAS2R20, TCTN1, TEX13B, TEX55,
TIGIT, TMEM132C, TMEM179, TMEM203, TMEM270, TMEM35B, TMIE, TMPRSS13, TMPRSS4, TOPAZ1, TRPV3, TSFM, TSHR, TTC16, TUBA4B, UGT2B4, UNC45B, USP25, VTN, WNT8B, YBX1, ZMYND10, ZSCAN4

Silenced gene: PYGO1
